Organism: Homo sapiens
Source: Harmonizome dataset Carcinogenome Chemical Perturbation Carcinogenicity Signatures
Set type: small molecule perturbation
Association: gene-small molecule perturbation associations by differential expression of gene following small molecule perturbation
Measurement: gene expression by L1000 assay

Increased expression (1000):
CDPF1, P4HA2, UBE2L6, H2BC21, HSPA1A, TIMP2, TWF2, LCN2, DUSP14, CDK7, FOXO4, CYTH1, HSPB1, NPDC1, FRS2, ABL1, DNMT3A, CGRRF1, FAM20B, BNIP3L, DNAJC15, FBXO7, PDLIM1, DHRS7, RAB11FIP1,
USP6NL, ATP2C1, SACM1L, ATP11B, TXNL4B, FUT1, ADI1, ASB7, ZNF394, ZDHHC7, GOLT1B, NCOA3, H2BC12, ZNF362, TGFB3, TBC1D22B, YPEL5, H1-5, EPN3, PRCP, BCL2L11, VAV3, SLC35A3, LOC122526780, MSRA,
MMP2, MPPED2, FBXO11, TP53BP2, TNIP1, HMGCR, DSTYK, IFNAR1, MYO5A, SRC, MYEF2, PTPN14, DNM1L, PTTG1IP, ZKSCAN8, NR3C1, MYO10, FASTKD5, RFXAP, TAF13, TM9SF2, CEBPZ, HDAC2, EED, UBQLN2,
LBR, TXLNG, PPM1A, CIRSR, BAG3, CARMIL1, LSP1, ZNF675, PTMS, CACNA2D1, ATG16L1, ORC4, KIRREL1, WT1, BLCAP, NCK1, PKD2L2, SEMA3E, TCEA2, USP7, FOXD2, TLR3, FLT4, PTPN1, OSER1,
MBTPS1, ZNF16, PRKCD, BCL7B, INHA, CEP97, SLC35A1, ASIC2, RALGDS, EFCAB14, THSD4, BMPR2, ZFP69B, DCAF13, ABHD4, HAPSTR1, CUL2, IL1B, ATG14, NDUFAF7, WIPF2, IFRD1, AP4E1, CYTH3, TENT4A,
IMPG2, RERE, TMCO1, TPD52L2, RALB, GHR, R3HCC1L, GPATCH2L, MEGF8, CRTAP, GPR63, UGDH, H2BC14, CDKL1, ZFHX3, CABP2, OBP2B, EYA2, HOXA2, PTGS1, TNFRSF11A, PSMD9, RASA3, PRKX, PYGO1,
FEZF2, SMNDC1, FRMPD4, GFOD1, GNB5, GABPA, PLP2, CHERP, PPP4R3B, STYK1, BCO1, CYTH2, USP53, TWSG1, MFSD6, THUMPD1, PPP1R13B, TLX3, MMAB, ZNG1A, CCNK, GPRC5B, CBLL1, SUV39H2, CRX,
NRDE2, STIM1, SYF2, RNF103-CHMP3, SCAI, SYN3, KLHL7, MKRN1, CTNND1, STAT5B, LAMA4, TRPC3, GRIK1, PGM5, GABRA5, RNF139, MCHR1, RNF11, CAMK1D, ZNF37A, SARAF, ADAMTS8, FBXO22, ARL4C, METTL16,
TMEM109, PHAF1, ATRNL1, LAPTM4A, HMG20B, DCC, FGF12, TMEM132A, TMEM127, CASS4, FZD1, OSBP, FABP2, IBSP, IKZF2, ZNF549, NOTCH1, MMP13, CCDC106, LPGAT1, WASF3, LBX1, AKAP5, TIAM1, RGS10,
DDHD2, LRP12, ZBTB39, RAD51B, BRSK2, NDUFAF5, B3GALT5, TAC4, STS, RGS20, ZNF286A, CHRFAM7A, TMEM35A, CYCS, TTC3, TSC22D3, HMGCS1, FGFR2, GPR85, VPS37C, INSL5, GNAI1, HOXD3, GPATCH8, NDEL1,
KLHL1, SNX13, UNC13A, NEU2, QSER1, HBP1, NRXN3, CNTNAP3B, WNT7B, MCOLN3, CABP1, NVL, C5AR2, PCDHGA11, DEGS1, KCNK3, CNNM4, ARHGEF3, IL26, CYSLTR1, SEC14L4, F2RL2, FOXB1, TRAK2, RCE1,
ZNF345, MYLIP, STIMATE, GNA13, SMARCD2, SMG1, USP3, ASXL3, ETV3, SNPH, SHB, POU1F1, PURG, HUNK, BSG, PRL, FGF8, DDB1, LMTK2, SCRN3, TUSC3, BRINP1, DNAJC28, HIC1, GPR137B,
DERL1, KCNK12, KIAA0408, GORASP2, ZNF248, DAPK1, CPLX2, GJD3, CAMK1, NDUFA5, KCNA4, MAP3K13, PDE6H, FNBP1, CLDN14, SLC35F5, MAPKBP1, ATG5, PHF14, EYA3, ERP44, GNGT1, P2RY1, RASAL2, GP9,
IL21R, WDR47, MAX, B3GALT2, PAK4, KDELR1, PCDH7, PLEKHB2, FRMD4A, OCRL, SOX1, SNX7, DUSP4, SPTLC3, OR3A2, ZFYVE9, LRRTM4, NOX3, BRF2, AHDC1, SUMO1, SLITRK2, GADD45G, ZNF132, CIRBP,
MAP3K2, PTGDR2, ARMC9, HDAC5, PHACTR1, XPO7, MARK4, ZC3H15, PTTG2, ZNF208, ZNF749, NIPAL3, KCNB1, GLRA1, CAB39L, ARMCX5-GPRASP2, GABRA3, MS4A12, PPP2R5A, IL2, TEX12, SIX6, ATP5PB, MRPL44, CFAP43,
ULK1, VENTX, RGPD1, DEF8, IST1, MBTD1, SH3BP5, SPTLC2, UCP1, SPON1, KHDRBS2, PLA2G2F, ELP3, SPACA1, PAQR5, PRKAG2, GRTP1, GRIA1, RANBP9, ARF1, SPAG7, FBXW11, P2RY10, SMIM40, TIMM50,
BAD, BBX, PSG2, DMPK, DENND2A, VHL, BIRC2, NDRG3, P4HA1, MACO1, TBR1, CAPN1, ARHGAP35, TCF25, CDKN2D, FOXD3, ZNF480, ANKRD11, DGKE, JPH2, CHD6, NTRK1, SNIP1, PDE5A, CCDC69,
B3GNT2, SSTR3, DLX4, GUCA2B, ANKS1B, GNAI3, AREL1, LOC128966601, PLCH1, FZD7, MAPK10, RAB27B, PPP2R5E, CHST1, GPC1, RAG2, MILR1, VN1R1, HRK, ARRB1, BDH1, PRR15L, FAABTP, SENP7, HMHB1,
KITLG, ITGB2, KLHDC10, CTSD, ADGRF1, BEST2, RAB6B, ANKRD44, PFKL, IKZF5, YME1L1, RAB3A, B3GALT1, PTPRC, CA4, DOCK3, CAMSAP1, CYP11B1, ZNF221, ZNF780B, ATP1B1, PRKRIP1, ELK4, SPOCK3, PAPOLB,
DSE, PTPRS, SLC28A3, GCC1, ELOVL4, ARMCX4, SRD5A3, CLDN5, CD177, TESK1, CCDC6, TTC9, ZNF227, CYB5R3, RIPK1, HACD3, PIK3CA, ZBTB3, ZBTB10, CGB8, TRIB2, CNOT8, TAF1, NHERF2, ST8SIA1,
GTPBP8, SUSD6, UBE2L3, SST, PCYOX1, FRRS1L, TERF2IP, MC3R, SULT4A1, CCDC134, NRXN1, PEX11A, CDC14A, MS4A2, ADCYAP1R1, ZNF225, ZBED8, LRPAP1, DLG5, CUL3, GPD2, VPS26C, MED6, CREG1, COTL1,
MSH4, SLC8A1, NUMA1, OBP2A, SORCS3, RTF2, HOXD10, SSTR2, PLXNB2, NKX3-2, CD46, B4GALT5, TREM2, POU4F3, PLA2R1, MALT1, CNKSR2, PDE12, TRPC5, ASTN2, SESN1, KPNA5, SOX17, HTR2A, SEMA3D,
ADRA1B, EMSY, ATRN, ST8SIA2, SLC15A3, CACNA1C, NUCB1, POLR1D, GDPD5, RAB30, GRM7, GUCY2D, PLEKHO1, CRKL, XCL1, PPP4R3A, ITGA8, SLC28A2, SPRYD7, AP1G1, GNAT1, CAMSAP2, HSF2, COPS8, MTRF1L,
GH2, RNF19A, HCN4, ATXN2L, RNASE7, RXFP3, PLA2G15, SSBP2, CHRNB4, ZNF407, P2RX2, ATP4B, LGALS9C, MLNR, TNFSF18, TBX4, TMEM184C, MAP3K11, MCUR1, TNKS, GID8, FPR3, CNTLN, TBX5, STXBP6,
PTPRF, ZNF254, LMAN1L, PPP1CB, PPARA, GPR161, CITED2, SMAD3, GTF3C3, PCGF1, MAGIX, CCDC121, GPR39, ADGRG1, TLL1, HAUS3, DRD3, VAMP3, IFNA6, TSPAN15, DCTN6, AP3M2, MOCS1, ZBTB33, PAFAH1B1,
JAG2, CDC40, DHX35, LIPF, TRIM49B, PRAF2, KCNB2, ZBTB7C, FSCN2, IL17F, NEUROG3, GFI1B, CYP21A2, RIPK4, NTN1, TRPM1, PDE6C, PIP5K1C, CTSA, USH2A, LPAR6, KLRB1, TBC1D15, FAM168B, SETD2,
MCF2L2, ARL8B, YIPF3, TUFT1, HSPA12A, LINC02854, POU6F2, MOAP1, TNF, NRBP1, CENPQ, OR2J2, AMH, KCTD20, ZKSCAN4, TAPT1, TBCC, MTCH1, DCAF4, SYNGAP1, GZMM, PRUNE1, MOB4, SPIN2A, VEZT,
UQCRC2, SLC27A3, BCAT1, LRRC8B, SGCB, GTF2I, NR1H2, CSF1, F11R, LRFN3, RAB6A, RAI1, PIK3CB, NGFR, SYPL1, CSF1R, MXD4, ELF4, RBM48, GABRE, CDH12, LGALS12, KRT9, THAP9, RAD21L1,
DGKB, RNF2, MAPRE2, ZIC4, SERGEF, PPFIA3, TRIM56, MAP1LC3B, NEUROG2, ZCCHC14, FBXO21, NME8, COMMD9, ISCA1, AMELX, ZBP1, KCNIP1, SIGLEC6, NMT2, SLC8A2, H1-4, PCDHA2, ARHGAP11A, OR7C1, PDCD1,
DERL2, ZNF391, ACOXL, SIX3, HSPA13, CFAP68, MSR1, PGAP3, FAM131B, SLC25A36, PLEKHA2, ANO1, SSTR1, EXOG, RTN2, COL9A1, UBXN7, SOX14, ERI3, ETS1, RPE65, TULP1, PRSS23, MSH3, RFPL1,
STK17B, IL3, FOXD1, MAPRE1, CBLN1, CADM4, DYRK1A, HSD17B11, CYP7A1, PLEKHO2, BSN, NEFH, CCDC186, GTF3C4, RNLS, DCAF16, PRDM10, NRP2, TRMT2B, IGSF3, TEF, OGA, N4BP3, SLC9A2, CATSPERH,
CD22, PKNOX1, FAM135A, UVRAG, SIX2, KRT86, DBT, SSTR5, SPTBN2, GPR25, NR2C2, CIAO3, CENPI, ADRB1, MYZAP, PHC3, FCGR2B, PSEN2, KAT6B, ZNF136, GABRB2, GATA3, FOXC2, IKBKB, ABCC4,
WDR82, TXNIP, MATN2, TAF7L, MDH2, TAF9B, FOXJ3, LIN7B, SEMA3C, CD226, KALRN, ZNF234, PLEKHF2, GABRG3, SPI1, SLC11A2, VIPAS39, NACA2, TMEM212, FKRP, DCTN4, XCR1, STMN3, DLX5, RASSF8,
SCARB1, CCDC144A, NTN3, SLC23A1, TMLHE, TCF21, STEEP1, KNL1, ITGA2B, GNPTAB, PKN1, IMPG1, DUSP21, KLK8, MMP25, BMP3, EPB41L4A, GPRIN2, EXT1, ZNF674, NCK2, KIF24, GBX2, NDRG1, ELAC1,
POMC, KCNK2, TGFBR2, IL10RB, GPR50, MYCL, TP73, PBOV1, CLIC4, RAB9A, NEUROG1, JUP, NTAN1, ZFPL1, MAGI2, GMPR, IFNA2, GNRHR, ZKSCAN1, KCTD7, AQP8, CPAP, IGF2R, WDR48, CNTN5,
KIAA0513, PI4KB, LHFPL2, OLR1, SEPTIN5, GSC2, CUX2, PHACTR2, EXOC5, EXO5, ZFP37, CCNA1, AP3B2, GLRA3, LRIT1, ARRB2, TOR1AIP2, CD28, ITM2C, ZNF460, MFAP3L, RAI2, PARP1, TAF11, SHROOM2,
ZNF711, ATXN3, LYN, ENTREP2, GDF11, SCN8A, OPRK1, PRKCE, TLE5, P2RX6, HOXD11, ADGRD2, AMN, CAV1, ZNF780A, CDC25C, VPS50, FAM204A, CACNB3, BTG3, NAB1, FMNL3, ATP5F1C, GLRB, GIT2,
TLN1, VPS37B, HPGDS, RNF114, COQ8B, LRRN2, ADAMTS20, MRPS18C, TBX6, OS9, PRKCI, RAD54B, PRMT8, MEST, MED21, GTF2IRD2B, FAM117A, DENND5B, PSG5, AUTS2, ELMO2, H4C7, LCOR, PDHX, AGPAT4,
IL9, SHISAL1, SLFN12, MGAT4A, NNAT, SPICE1, TNFRSF10D, BTC, PELP1, RNASEL, MINAR1, TMEM151B, ZNF214, TSPAN2, GNAO1, CSH2, CLCN4, CHURC1-FNTB, THNSL1, UBE2Q1, PACC1, CCNJ, CTSL, STUM, AHNAK,
MAGEB3, HYAL4, TMEM156, GDI2, SCN7A, GPR65, EFNB1, NMUR1, PPP4R4, PLCH2, TMEM209, COL4A6, CLIP2, PARVA, ALAS1, MFF, ST7L, NELL2, HHLA2, CCT8, PINLYP, FN3K, SLC5A4, POU3F4, APMAP

Decreased expression (582):
GALE, ETFB, GDF15, ANKRD10, C2CD5, CDC20, TIMM9, ZDHHC6, CNDP2, STUB1, ST6GALNAC2, PLS1, ABCB6, DUSP6, SLC5A6, MRPS16, ASCC3, RUVBL1, PCK2, IER3, POLR2I, HEATR1, PPP2R3C, MELK, TUBB6,
DSG2, MRPL12, CETN3, CDK4, ICAM3, DDB2, TLCD3A, AMDHD2, HMGA2, RSU1, TCERG1, CASP7, PYCR1, INTS3, ACOD1, STAMBP, SUV39H1, NUP85, CCP110, PLEKHJ1, PSMG1, RXYLT1, CHMP4B, IFRD2, MAPK13,
UBE3C, PAFAH1B3, ADO, MYC, AURKB, TRIB1, ITGAE, PIK3R4, SKIC2, TSPAN4, FAM216A, EBNA1BP2, NLRP2B, SLC25A13, GNAS, DUS1L, CD320, CCDC86, UBE2A, ELAC2, KHDC4, TOP2A, NFKBIA, CHMP6, KIF14,
OXLD1, SCAND1, ARFIP2, COG4, NFIL3, ASF1B, ENOPH1, TCFL5, CCNA2, SLC37A4, RRP12, RPP38, MRPS7, NENF, POLR3K, SRMS, TCTN1, GNPDA1, PMS1, PREB, FABP5, DHX29, CENPX, SLC2A6, IBTK,
ZNF593, PSRC1, ATAD3A, MYCBP, PUS1, MYBL2, AGL, NOC3L, SLC25A10, AGMAT, AKAP11, IPO4, DCK, NAT9, GLRX, PGAM4, AIMP2, PYGL, WDR43, ORMDL2, LSM6, MSRB1, MTO1, MSH5, CBR1,
QTRT1, NIPSNAP1, TUBG1, ICAM1, STK25, PCYT2, RAP1GAP, GEMIN6, BAZ1A, CUTC, FPGS, DRAP1, FANCI, TIMM10, NDUFAF3, DAZAP1, TFB1M, VMP1, USP11, MTG1, FOSL1, RPIA, GMPPB, SRRD, CDCA8,
SNF8, NUP93, POLE2, CSTF3, TRIP13, DHRS4, FARSA, NDUFAF1, THTPA, CPSF4, ENDOG, COA3, TXLNA, ACY1, INTS6, GPS1, MAT2A, SQSTM1, POLD4, IL13RA2, CAPRIN2, SPDL1, SLC35B1, DPH2, PDCD11,
OIP5, DECR1, FKBP3, PXMP2, ALG6, CDC7, CYBC1, CAPN3, ASPSCR1, RPAP1, NDUFC1, BCCIP, UQCRQ, LCMT2, PPP1R14B, MDN1, ZPR1, FIBP, EMC9, JPT1, TRMT13, CASP8AP2, BCS1L, RPRD1A, SNRNP25,
CLPX, NINJ2, IDE, ARHGAP1, PCMT1, S100A13, S100A6, TTC4, RMI1, ATP5MC1, ZWILCH, PIGF, ZBTB35, ENO3, RRP9, SLC50A1, RRS1, PPY, CDC45, HACD1, SHMT1, LMCD1, C1RL, RFC5, MRPL58,
A1CF, SLC39A4, HYI, POLA1, TDP1, ASPM, ABCE1, MAP7, TRAPPC8, AKAP8, CPNE3, SACS, EIF4EBP3, EIF2B4, VARS1, CEP170, ASL, PAGR1, NHP2, DNAJA3, AZGP1, HTRA2, GAA, MED13, GCDH,
NOP2, PRMT3, DPM2, CCNB1, ATXN2, UROS, EXOSC8, WDR77, HGH1, SELL, ETNK1, ABHD6, LIF, CCDC90B, KEAP1, AK6, SSUH2, SNRPG, LOC112694756, SMPD2, MUS81, NEK4, SNRNP40, CARHSP1, MYLK,
PFAS, SPG11, AGAP4, SIGMAR1, METTL3, SPINK2, NCAPG2, GATM, TESC, SLC38A10, PUS7, ZDHHC24, DDX56, NDUFB1, PAM16, ATP5PD, TUBGCP4, BYSL, ACOX1, BRCA1, RAB20, DAPL1, DPP8, COA4, PLS3,
SPHK1, CDK1, APLNR, MISP, NUP107, PLAAT3, ABAT, EEF2KMT, NPLOC4, CIDEB, KRI1, MPV17, LIPG, ARHGAP5, G3BP1, DDX11, AP1AR, SUZ12, SDR39U1, MYL6B, MCM10, NUTF2, HOOK2, MYG1, SERPINE2,
INTS13, LYPLA2, SERPINB1, DHRS2, GCLM, HMMR, TIMM8B, BIRC5, RNF128, ERCC1, AKR7A2, RPS27L, LBHD1, SLIRP, FOXM1, NME1, MEA1, TP53I3, DCXR, PURA, IMPDH2, COQ4, NEDD4, NUP43, CEP55,
TIPIN, HAUS7, POLE, CTPS1, MAGEA1, NCLN, MRPS33, DCPH1, BTBD1, WASHC3, TELO2, WDR12, SOX9, ASF1A, FASTKD3, CUEDC2, RHOT2, RELB, ECH1, ATIC, AARS1, RBBP4, MTCH2, POLA2, PPCS,
ZW10, PLIN3, EXOC3, CRLF1, ACADM, JADE1, DND1, TAF1D, APOM, TSPAN8, PEX10, FBXL4, TRIM27, TERF2, MAK16, TSNAX, SLC22A3, NUP88, CENPS-CORT, SMYD5, MRPL17, FN3KRP, IFT88, PTCD3, ZNF189,
ARID5B, SOAT2, MORC2, CERS1, NPM3, FTSJ1, NUDC, RFC4, LAS1L, PRODH2, TROAP, RAP1GDS1, RMDN1, TRMT2A, GREB1L, TNK1, ZNF692, FAAP100, DECR2, B3GAT3, POLR2L, TMEM147, GCHFR, TNFRSF12A, GTF3A,
MCTS1, POP5, DNPH1, CH25H, EGR1, PPRC1, MCM5, PEPD, CRYZ, APPBP2, TCF12, MRPL30, BOP1, GAGE8, CARD8, TTC27, MRPL23, MEN1, BARD1, RBKS, FNDC4, NELFE, CENPE, CCNDBP1, TNNC1,
CDK2, CNOT9, PA2G4, RPA3, MTARC1, STX4, DENND4B, ATP13A1, PHF11, LRRC20, MRPL57, GSTK1, TRAPPC4, KDM3A, RPS29, ACP6, ZBED5, METTL1, ENTR1, GSTZ1, LOC100533997, LOC128031832, OSBPL11, PAX6, LCAT,
PEX12, DNA2, ZNF143, GEMIN2, UGT2B28, UCHL3, NOP16, GALK1, MTERF3, GTF2H5, CNTRL, MBIP, ZNF638, HSD17B8, L1TD1, TMEM131L, KRT8, HGS, TOM1L1, FOXK2, PAQR6, GLB1L, CFP, ABHD3, FILIP1L,
CAV3, NPIPB5, UBA1, SDHB, MST1R, FMOD, GSTM5, FEN1, ICAM2, SEH1L, TASOR2, ICE2, LAGE3, DUSP3, ISG20, PLSCR1, HADH, PGAP2, VCAN, MAPK9, DERA, TSR3, SRSF2, MFAP1, MAD2L1,
ENOSF1, STOML1, TMEM208, ABLIM1, WDR18, PRSS2, PYROXD1, NDUFS6, SEC23A, CEACAM5, ZXDC, MLST8, FNBP4, NOC4L, CLK4, C5, ABCC2, PSENEN, CEP76, PPIH, FOXJ1, TBL3, MSTO1, IRS2, LACTB2,
OXA1L, STX10, TMEM176A, CHEK1, NDE1, ENTPD6, MAN1A1, MAGEA2B, CEBPA, APEX2, ABHD14A, XPO1, UQCR11, PSME2, PIGG, NDUFA7, EFL1, TMCC1, SLC25A11, SLC20A1, UGGT2, THUMPD2, CHST2, PYCR3, SEMA4A,
DHFR, AGA, RIOX2, DUS2, ZNF200, MANSC1, ACYP1

Gene list: CRCGN013_HEPG2_24H:O04
geldanamycin 2.5 um perturbation at 24 h in HEPG2 (Carcinogenome)
